Organism: Homo sapiens
Source: CM4AI KOLF21J CRISPRi Gene Perturbation Atlas, Harmonizome

Up-regulated genes (215):
DRC5, TBC1D28, KLF2, IL9R, GPR150, C5AR2, LILRA4, ARF5, ARPIN, ASB10, RSAD2, G6PD, TSPAN19, SLC8A1, ECEL1, ZNF326, C6, HPX, KCNK2, M1AP, PRPF6, ANAPC15, CNTF, CHRNA1, SIRPB1,
GLB1L, NT5DC4, NACA2, CYP4V2, PAX3, SLC6A2, UBL5, CDC42SE1, TRMT61B, OSBPL10, KCNH3, DCAF7, SIGLEC9, PRH2, EN1, TRPV5, KRTAP13-4, WNT16, GABRA6, GJC2, AKR7L, GSTT4, C1orf232, LCN12, GP1BB,
FABP9, CXCL2, PLCXD3, ICAM2, C2orf76, GABRR1, SPACA9, SLC6A18, STARD3, MEI4, KCNE3, ASGR2, PCDHGB2, NECTIN1, BTG3, GOLGA6C, DEFB124, PLD1, GNG8, EIF3CL, ADAMTS19, SPATA9, TNIP2, CYP2D6, GTF2E2,
FETUB, CCDC177, RGPD4, CLEC20A, LPAR5, SLC46A3, COX8C, ABCG4, MTNR1B, CFAP45, MAMSTR, ST6GALNAC1, SULT1E1, FAM240A, FCN1, MRPL21, FABP2, BCCIP, GNG5B, RAB9A, WNT8B, BPIFB1, SCIN, DYDC1, IL12A,
ZNF132, USPL1, ALG3, NMUR2, TFF3, DAPP1, PIPOX, CCL25, CCER2, TMEM275, BAAT, OR2A2, HIC1, ROPN1L, LGALS2, F2, TLR1, PDP2, HUS1B, OR52N2, LACTB, EFEMP2, PLA2G12B, HSPB6, GLT6D1,
C20orf144, KCNH2, NPPA, KLHL25, S100B, NPNT, NDUFAB1, GPN2, COX18, DMC1, NXNL1, GBX2, MAP3K7CL, OCSTAMP, PMP2, SPACA3, ZWINT, SYNPR, TMPRSS7, PDCD1LG2, QDPR, SPINT4, DIS3L, ZFR, L1TD1,
TMEM132B, XK, FOXD1, SP8, PSKH2, GPR33, EDAR, XKR3, MRPS23, IRF2BP1, OR8D4, CD99L2, GPR26, SEPTIN12, CIMAP1B, AMIGO1, KCTD9, FAM209B, HOMER3, GPSM1, DACH1, PDF, RHO, MAPKAPK5, CDSN,
ADGRG1, ABCA4, POTEI, SMIM8, CCL15, RAB14, KMT2B, AMER3, LOXHD1, DELE1, TLR9, ADTRP, TRIM15, PGBDF, APOA1, CD19, RORC, WDR41, CYP3A4, ATP6V0D2, OR52L1, HTR6, UBL4A, KCND1, CAMK2B,
CCN5, CHRNG, SCN1B, RRAD, OLAH, DDN, SLC7A9, TNFSF13, PTGES3, SEM1, FAM153A, ZBED6, ATF7IP2, ZNF324B, ABCA13

Silenced gene: NT5C3B
